Organism: Homo sapiens
Source: Harmonizome dataset Tahoe Therapeutics Tahoe 100M Perturbation Atlas
Set type: drug perturbation
Association: gene-drug perturbation associations by differential expression of gene following drug perturbation
Measurement: gene expression by RNA-seq

Increased expression (100):
CTNNB1, GARS1, ANLN, MBNL2, EIF1, ZFAND3, TES, EMP1, AREG, RPS6, ZNF292, ATXN1, OGA, GOLGA4, ANKRD11, SPAG9, ERRFI1, KDM3A, ARL6IP1, RPS3, HSPA5, ESRP1, RBM39, HSP90AA1, RAB6A,
SEC61A1, ESYT2, MINDY2, PDIA4, TPD52, TRA2A, FGFR2, SLCO1B3, FAM13A, TAF15, KMT2E, PREPL, ARHGAP29, COG5, RAB1A, TNKS, ITGA6, TPX2, DNAJC3, EIF2S2, KLHL29, DIAPH3, PABPC1, GFPT1, PNISR,
TNFRSF10B, KMT2C, WSB1, YEATS2, FNDC3B, LUC7L3, HKDC1, NDRG1, FHIP1A, MIS18BP1, HELZ, BIRC6, SPTBN1, PDIA6, RABGEF1, DSCAM, ARHGAP12, S100P, PRELID2, ARGLU1, CTNND1, RLF, TOP1, OGT, P4HA1,
HSP90AB1, AHNAK, RBPJ, IARS1, RPL37A, FNIP1, EZH2, ANKRD10, RPL18, MORF4L2, ZFC3H1, TMF1, DDX6, MAP3K13, HERPUD1, MARK3, CDK19, TOP2A, YWHAE, XPO1, HIBADH, ZCCHC7, BTAF1, PTPN14, TAF1D

Decreased expression (100):
CEACAM5, GMDS, CEACAM6, LMO7, FTH1, TMC5, SCD, CEMIP, LOC112694756, RNF213, CD55, FAT1, PLSCR1, GAPDH, HLA-A, CDK6, STAT1, ATP1B1, ST14, PARP14, PRSS3, EIF2AK2, S100A6, ASPH, POTEF,
SP100, AOPEP, TMEM45B, ETV6, MUC17, MCU, TM4SF1, CALR, TMSB10, WWC1, HLA-E, ATF5, PPDPF, SH3RF1, TXNRD1, SEPTIN9, PDIA3, ACACA, TNIK, PKM, FOXP1, ITGB4, SPIDR, B2M, LGALS3BP,
CUX1, ATP11A, PARP4, SAMD12, MYO1E, MUC13, RRBP1, IFI6, MX1, TAPBP, MX2, KRT18, TTYH3, ROCK2, PHF14, EIF4G1, IMMP2L, TNFRSF21, TBL1XR1, ATM, LCN2, UBASH3B, ABCC3, MTUS1, P4HB,
SLC6A14, RIGI, MGAM2, OSBPL10, LOC102724023, RUNX1, HMGCS1, RAB7A, NCOA7, ITGA2, PRRC2B, ATP1A4, PRKCA, EFNA5, RALGAPA2, ZC3HAV1, TNRC18, TRAPPC9, VEGFA, MYO1D, INPP4B, EPCAM, EPSTI1, ADAR, YAP1

Gene set: Cytarabine_KATO III
Cytarabine perturbation in KATO III cell line (Tahoe Therapeutics)
